# MTMR4

Organism: Homo sapiens
Source: CM4AI KOLF21J CRISPRi Gene Perturbation Atlas, Harmonizome

Up-regulated genes (262):
AAMDC, ACBD6, ACMSD, ACOT1, ADGRG1, ADM, AGR2, ALDH1A3, AMPD1, AMPH, ANGPTL5, ANXA1, AOC1, ARHGAP20, ARMS2, ARR3, ASB12, ATOH1, AXDND1, AZGP1, BFAR, BFSP2, BIN2, BIRC7, BSPH1,
BTNL2, C22orf31, C6orf118, C9orf57, CALHM3, CAPN9, CARD9, CARNS1, CCDC14, CCDC190, CD5, CDYL2, CEACAM8, CHCT1, CIBAR2, CIDEA, CIMAP2, CITED2, CLEC10A, CLEC4C, CNTLN, COX6B2, CPED1, CRX, CXCL1,
CXCL13, CXCR6, CYP1A1, CYP4B1, DENND10, DGKQ, DHRS9, DLEC1, DLK2, DLX1, DLX2, DNAAF19, DNAAF6, DRD5, DYNAP, DZANK1, EFCAB3, EFHB, ERAP2, EXOSC2, F5, FAM124B, FAM90A1, FEM1A, FGF18,
FGF7, FITM1, FKRP, FLNA, FLVCR1, FOXR1, GABRR3, GADL1, GCNT4, GJB4, GLUL, GLYATL3, GMIP, GOLGA1, GOLGA6L2, GPC3, GPR26, GRIA2, GUCY2F, H1-6, H2BC1, HBP1, HBZ, HDC, HHIPL2,
HLF, HLX, HNF1B, IBA57, IKBKB, IL15RA, IL21R, IL9R, ISL2, ITIH1, ITIH4, JADE3, JUN, KCND3, KCNT1, KLK3, KLRK1, KRT15, KRT86, LCN12, LCT, LGALS2, LILRA6, LIMS3, LIX1,
LPAR5, LRFN5, LRRC15, LRRC46, LRRC7, LRRC74B, LYG2, MAB21L2, MAGIX, MINDY4B, MINK1, MISP, MIX23, MPL, MRPS25, MS4A4A, MTTP, MUL1, MUSTN1, MYEOV, MYF6, MYOC, NALCN, NEK11, NFE2,
NKPD1, NLRC3, NLRP3, NPFFR2, NPIPA9, NPPC, OR10A6, OR11A1, OR2AG1, OR52N2, OR56A3, OR56A4, ORM1, PADI6, PARP3, PBOV1, PBX2, PCDHGA7, PDE7B, PDF, PGA5, PGLYRP2, PHKB, PIGN, PKDREJ,
PLEKHG5, PMP2, PNLIPRP1, POF1B, POTEF, POU4F1, PRKD2, PRODH, PROSER1, PRSS33, PRSS55, PSD2, PTGDR2, PTPRC, PUS7L, RAB41, RARRES1, RASAL3, RBBP8, RFX3, RHEX, RHOD, RING1, RNF113B, RNF133,
RS1, RSPH4A, SCEL, SCGB1A1, SDR16C5, SELL, SELP, SF3B1, SH2D1B, SHC3, SHCBP1L, SHISA8, SLC16A4, SLC17A6, SLC22A14, SLC32A1, SLC35F1, SLC46A3, SLC6A3, SOX18, SPAG8, SPEF1, SPINK4, SPINT3, SPMIP7,
SPRN, SSTR3, ST8SIA2, STAP1, TBX5, TCF23, TEKTL1, TESPA1, TGM3, TGM6, THTPA, TLR1, TMEM255A, TMEM45B, TMOD4, TMPRSS7, TNFRSF13B, TRIM13, TRIM42, TRIP10, TRPV3, TSPAN32, TTC36, TTLL8, TXLNB,
UBQLNL, VAT1, VAV1, VSNL1, WBP2NL, WFDC8, WNT16, XCR1, ZDHHC11, ZIC4, ZNF10, ZNF366
